Organism: Rattus norvegicus
Source: Enrichr library DrugMatrix
Set type: genes differentially expressed in rat or human cells and tissues after a compound
Resource: https://ntp.niehs.nih.gov/drugmatrix/

Up-regulated or higher (324):
Dclre1a, Gem, S100a16, Gpnmb, Rpl6, Hadh, Ubqln1, Cnn3, Mrps5, Asns, Dpp7, Abtb2, Mrps33, Ifrd1, Rps7-ps20, Atp6v0b, Rnps1, Polr2f, Psmd2, Glod4, Psph, Srsf5, Pole4, Eif2s2, Pacc1,
RGD1565157, Rufy1, Comt, Cyb5a, Comtd1, Pck1, Btf3, C1h11orf98, Cox5a, Bnip3l, Nfe2l2, Mgst1, Tagln, Rpl12, Tnip1, Mpc1, Cope, Iah1, Tpp1, Slc25a3, Skap2, Bcap31, Canx, Mmp2, Cyp51,
Hrk, Ldha, Pgap6, Dgat2, Polr2g, Nptxr, Ppp1cc, Bex3, Pkig, Hnrnpa1, Gabarap, Spp2, Glod5, Nsdhl, Eef1b2, Ppp1cb, Atp6v1a, Vmp1, Cd44, Scn4a, Atp1b3, Ebpl, Cox7a2l, Aopep, Pcbp1,
Cacybp, Adora3, Rps8, Hmga2, Rrp7a, Rpsa, Clns1a, Sc5d, Cmc1, Tpt1, Yrdc, Copz1, Atg12, Iars1, Pts, Txndc12, Pdlim1, Crot, Atp6v1c1, C1qbp, Bhlhe40, Plat, Nubp1, Utp3, Gpha2,
Tubb4b, C4bpb, Slc2a1, Rps5, Nedd4, Cp, Ccl2, Pdk1, Uap1l1, Ccn2, C4bpa, Clu, Rnh1, Manba, Calm2, Ibsp, Sdcbp, Tmem50a, Cbfb, Sigmar1, Pabir1, Bzw1, Degs1, Adh1c, Atp6ap2,
Idi1, Mrfap1, Hp, Tnfrsf12a, Cdkn1a, Adm, Tacr1, Ndufb8, Tsc22d1, Serpinb9, Skic8, Cdh17, Med1, Rpl21, Chordc1, Rpl23, Eif5, Kpna3, Banf1, Esd, Cyp2c22, Cnn2, Cth, Gc, Rras,
Arl8b, Mgmt, Muc17, Prdx2, Vps29, Orm1, Gstm1, Rhog, Lamp1, Col18a1, Hprt1, Srd5a1, Ciao2b, Rraga, Inpp5b, Fez2, Tln2, Pnp, Pawr, Odc1, Armc10, Map2k5, Serp1, Ostf1, Bri3,
Rbbp7, Vps25, Jup, Apoa5, Dpm2, Slc3a2, Plekhb2, Acta2, Prph, Prdx1, Mrpl28, Bud31, Litaf, Tm4sf4, Fmo5, Serpina3m, Smim14, Pde4b, UGT1A6, Trir, Abhd17c, Mtpn, Elovl1, Clp1, C9,
Cops9, Thada, Rpl32, Npm1, Rps10, Hikeshi, Cfl1, Serpini2, Prelid1, Slc25a10, Atp5mc2, Npc2, Dusp2, C3, Rps6, Ctsc, Junb, Srd5a3, Ctsd, Rack1, Msmo1, Txn1, Ppp2r1b, Tpm4, Ctsl,
Nme1, Mtx2, Kcna2, Atp5f1d, Fermt2, Cyp1a1, Adipor2, Pgk1, Nlgn2, Lamtor1, Pdcd6ip, Nsmce2, Mat2b, Ltap1, Cox17, Gars1, Cpb2, Lamp2, Lage3, Mat1a, Cavin3, Ilk, Fkbp1a, Slc38a2, Selenof,
Lars1, Chtopl1, Sfpq, Polr1h, Tuba1b, Nfkb1, Atp6v1f, Pecr, Pccb, Uqcrc2, Tmed2, Btg2, Nudt21, Zfp36l1, Tat, Eef1g, Chmp5, Cdk11bl1, Psmc1, Acta1, Cd302, Faap24, Adtrp, Mgat3, Rps20,
Grpel1, Tmem256, LOC120101643, Serpina3c, Apoe, Hsd17b6, Tes, Asic3, Psmb7, Vdac2, Cd63, Tmem147, Clcc1, Atp5pb, Snw1, Grn, Vegfa, P4hb, Wdr83os, Cxcl1, Dst, Stk10, Camk1, Slc7a12, Inhbe,
Dsp, Rita1, Grhpr, Apoa1, Pklr, Fgb, Larp7, Egln3, Tceal9, Bcas2, Cebpd, Pitrm1, Lcat, Cdc50a, Rab11b, Hnrnpk, Cxcl9, Wdr1, Tgm2, Cstb, Trnt1, Bsg, Pon2, Minpp1

Down-regulated or lower (276):
Sdhb, Gbe1, Lgals3, Mtdh, Sod1, Klf6, Fth1, Anxa5, Hmgn1, Cisd1, Ptgr1, Afg3l2, Psmd12, Auh, Psmd4, Rhoa, Wfdc2, Ndufs2, Nob1, Dnase2b, Rnf130, Sec11a, Fam111a, Cyp2f4, Anp32a,
Sult1a1, Acadl, Rnase4, Acads, Coq8b, Abcb6, Tln1, Tmed9, Churc1, Nit1, Tnfaip1, Hspe1, Azgp1, Stmn1, Epcam, Ankrd13c, Gypc, Psma1, Diaph1, Ak2, Gpx2, Isg20l1, Prps1, Adi1, Dnajc3,
Ndufa5, Sh3bgr, Rtcb, Cidea, Dhrs1, Mtmr6, Septin9, Psmb3, Tbca, Cideb, LOC100910973, Trappc13, Slc22a18, Gclm, Cmtr1, Osbpl9, Rab17, Ephx1, Araf, Cdh1, Cdv3l1, Psmc2, Ccni, Nop53, Rps17,
Arl6ip5, Stmp1, Ppa1, Srxn1, Isyna1, Lsr, Rps3a, Reep6, Ca3, Fxyd2, Rbm3, F10, Ddx24, Fam162a, Pdia3, Cyp2c6, Rps15, Glyatl2, Ugdh, A2m, Akt1, Ttn, Upb1, Samm50, Akr1b15,
Eef2, Msrb1, Rab5if, Atp5mc1, Psme2, Arf4, Nploc4, Ergic1, Cox7b, Akr1a1, Apcs, Cd1d1, Mmp15, Rab11a, Pyroxd2, Selenop, Rpl10a, Frk, Wsb2, Sephs1, Cr1l, Emc3, Hdhd5, Phlda3, Hs1bp3,
Tfam, Usp38, Slc48a1, Nrep, Fetub, Ssx2ip, Mxd4, Stradb, Swi5, Hmgn3, Ywhah, Emc10, Gda, Timm8a1, Mrps12, Ctdsp1, Fabp7, Cyp3a18, Cib1, Aldh3a2, F5, Ube2z, Dpp4, Sptbn1, Srrm2,
Uqcrh, Ube2r2, Taldo1, Adprs, Helz2, Cyp1a2, Psma5, Spcs3, Rpl39, Gadd45a, Kdelr1, Psmb4, Khk, RGD1561181, HSD3B, Akr7a3, Hmox1, Serpina3n, Ei24, LOC100125365, Sdf2l1, Hao2, Slc40a1, Csrp1, Psma6,
Tmem134, Slc39a4, Abhd2, Tm9sf2, Lcn2, Gstp1, Lypla2, Fkbp11, Cldn3, Gclc, Apoc1, Rps19, Psmd5, Cxcl16, Ypel3, Mpp1, Rpl10, Sert1, Ndufb10, Sparc, Serpina10, Tbce, Cdipt, Tagln2, Psmd3,
Snrpel1, Wbp2, Kank1, Lhfpl6, Copb2, Rexo2, Etf1, Plbd2, Vdac3, Irak1, Map3k12, Pon1, Uso1, Nr0b2, Urod, Rbis, Arap1, Aox1, Immt, Mrpl16, Flna, Tmem176a, Cyp26b1, Ddx1, C2,
Zwint, Nufip1, Nup153, Arf5, Gsta3, Mif, Gstt3, Ethe1, Myh9, Havcr1, Aph1a, Nap1l4, Dohh, Nme2, Use1, Psme4, Mecp2, Cyp2e1, Ppfibp1, Psma4, Lsm5, LOC120102456, Pgrmc1, Pgam1, Alb,
Abcb11, Pttg1ip, Tmem223, Psmb9, Hspa5, Fads3, Haao, RGD1564906, Cd74, Tst, Calm3, Creld2, Phb2, Gpx3, Apoa2, C13h1orf115, Fabp1, Glul, Gsta2, Rarres2, Urah, Sox4, Slc2a2, Palm2akap2, Ip6k1,
Kmt5a

Gene list: Zidovudine-1473 uM in DMSO-Rat-Primary rat hepatocytes-0.67d
